CPC018 A549 24H-BRD-A40431293-10.0
Homo sapiens, Enrichr library LINCS L1000 Chem Pert

Set type: genes differentially expressed after treatment with a drug or compound
Resource: https://clue.io/

Up-regulated or higher (139):
- APOBEC3G (apolipoprotein B mRNA editing enzyme catalytic subunit 3G)
- APOOL (apolipoprotein O like)
- AQP1 (aquaporin 1 (Colton blood group))
- ARHGAP19 (Rho GTPase activating protein 19)
- ARHGAP22 (Rho GTPase activating protein 22)
- ARHGAP33 (Rho GTPase activating protein 33)
- ARHGEF3 (Rho guanine nucleotide exchange factor 3)
- ARPC2 (actin related protein 2/3 complex subunit 2)
- ASPN (asporin)
- ATP2B2 (ATPase plasma membrane Ca2+ transporting 2)
- ATP2C1 (ATPase secretory pathway Ca2+ transporting 1)
- AURKA (aurora kinase A)
- BEX4 (brain expressed X-linked 4)
- BMP3 (bone morphogenetic protein 3)
- BMP7 (bone morphogenetic protein 7)
- BSPRY (B-box and SPRY domain containing)
- C11orf71 (chromosome 11 open reading frame 71)
- C5 (complement C5)
- CA4 (carbonic anhydrase 4)
- CACNA1D (calcium voltage-gated channel subunit alpha1 D)
- CACNA1G (calcium voltage-gated channel subunit alpha1 G)
- CBLL1 (Cbl proto-oncogene like 1)
- CBX3 (chromobox 3)
- CCDC59 (coiled-coil domain containing 59)
- CCL25 (C-C motif chemokine ligand 25)
- CCND1 (cyclin D1)
- CD4 (CD4 molecule)
- CD44 (CD44 molecule (IN blood group))
- CD84 (CD84 molecule)
- CEP72 (centrosomal protein 72)
- COL4A3 (collagen type IV alpha 3 chain)
- CORO1A (coronin 1A)
- CTBP2 (C-terminal binding protein 2)
- DCTN5 (dynactin subunit 5)
- DDX28 (DEAD-box helicase 28)
- DDX4 (DEAD-box helicase 4)
- DICER1 (dicer 1, ribonuclease III)
- EN1 (engrailed homeobox 1)
- ERC2 (ELKS/RAB6-interacting/CAST family member 2)
- FBLN2 (fibulin 2)
- FSCN1 (fascin actin-bundling protein 1)
- G6PC2 (glucose-6-phosphatase catalytic subunit 2)
- GNAT1 (G protein subunit alpha transducin 1)
- GOSR1 (golgi SNAP receptor complex member 1)
- HADHA (hydroxyacyl-CoA dehydrogenase trifunctional multienzyme complex subunit alpha)
- HDAC6 (histone deacetylase 6)
- HEMK1 (HemK methyltransferase 1, mitochondrial release factors N(5)-glutamine)
- HLF (HLF transcription factor, PAR bZIP family member)
- HNF4G (hepatocyte nuclear factor 4 gamma)
- HNRNPAB (heterogeneous nuclear ribonucleoprotein A/B)
- HOMER2 (homer scaffold protein 2)
- HSD17B11 (hydroxysteroid 17-beta dehydrogenase 11)
- HSP90B1 (heat shock protein 90 beta family member 1)
- IFNA2 (interferon alpha 2)
- ITGA4 (integrin subunit alpha 4)
- JPT2 (Jupiter microtubule associated homolog 2)
- KCNJ3 (potassium inwardly rectifying channel subfamily J member 3)
- KCNQ2 (potassium voltage-gated channel subfamily Q member 2)
- KLHL26 (kelch like family member 26)
- LINC00115 (long independently transcribed non-coding RNA 115)
- LMO4 (LIM domain only 4)
- LOC339290
- MBNL1 (muscleblind like splicing regulator 1)
- MLEC (malectin)
- MMP1 (matrix metallopeptidase 1)
- MPC2 (mitochondrial pyruvate carrier 2)
- MVB12B (multivesicular body subunit 12B)
- NQO2 (N-ribosyldihydronicotinamide:quinone dehydrogenase 2)
- NR0B1 (nuclear receptor subfamily 0 group B member 1)
- NR0B2 (nuclear receptor subfamily 0 group B member 2)
- NR3C1 (nuclear receptor subfamily 3 group C member 1)
- NR4A2 (nuclear receptor subfamily 4 group A member 2)
- NREP (neuronal regeneration related protein)
- NRF1 (nuclear respiratory factor 1)
- OGFRL1 (opioid growth factor receptor like 1)
- OR10J1 (olfactory receptor family 10 subfamily J member 1)
- PHGDH (phosphoglycerate dehydrogenase)
- PKLR (pyruvate kinase L/R)
- PLVAP (plasmalemma vesicle associated protein)
- PLXDC1 (plexin domain containing 1)
- PLXNA1 (plexin A1)
- PLXNB1 (plexin B1)
- PLXNB2 (plexin B2)
- PMVK (phosphomevalonate kinase)
- PODXL (podocalyxin like)
- POLE2 (DNA polymerase epsilon 2, accessory subunit)
- POLR3F (RNA polymerase III subunit F)
- POP5 (POP5 ribonuclease P/MRP subunit)
- PPCDC (phosphopantothenoylcysteine decarboxylase)
- PRCP (prolylcarboxypeptidase)
- PRDM4 (PR/SET domain 4)
- PRNP (prion protein (Kanno blood group))
- PRPF18 (pre-mRNA processing factor 18)
- PRX (periaxin)
- PTGES (prostaglandin E synthase)
- PTK2B (protein tyrosine kinase 2 beta)
- PTMA (prothymosin alpha)
- RAB5A (RAB5A, member RAS oncogene family)
- RAP2A (RAP2A, member of RAS oncogene family)
- RFPL2 (ret finger protein like 2)
- RFX1 (regulatory factor X1)
- RIMS2 (regulating synaptic membrane exocytosis 2)
- RNASEH2A (ribonuclease H2 subunit A)
- RNF167 (ring finger protein 167)
- RPL18 (ribosomal protein L18)
- SERPINB13 (serpin family B member 13)
- SLC22A1 (solute carrier family 22 member 1)
- SLC22A5 (solute carrier family 22 member 5)
- SLC26A1 (solute carrier family 26 member 1)
- SLC27A3 (solute carrier family 27 member 3)
- SLC29A1 (solute carrier family 29 member 1 (Augustine blood group))
- SLC30A10 (solute carrier family 30 member 10)
- SLC35E2A (solute carrier family 35 member E2A (pseudogene))
- SLC38A6 (solute carrier family 38 member 6)
- SLC38A7 (solute carrier family 38 member 7)
- SLC3A2 (solute carrier family 3 member 2)
- SNAPC3 (small nuclear RNA activating complex polypeptide 3)
- SOD2 (superoxide dismutase 2)
- SOX11 (SRY-box transcription factor 11)
- SPINK2 (serine peptidase inhibitor Kazal type 2)
- SPN (sialophorin)
- SPPL2B (signal peptide peptidase like 2B)
- SQLE (squalene epoxidase)
- SRC (SRC proto-oncogene, non-receptor tyrosine kinase)
- SRGN (serglycin)
- SRPK3 (SRSF protein kinase 3)
- SSTR3 (somatostatin receptor 3)
- STUB1 (STIP1 homology and U-box containing protein 1)
- SYTL2 (synaptotagmin like 2)
- TAF4 (TATA-box binding protein associated factor 4)
- TCF12 (transcription factor 12)
- TCP10L3 (t-complex 10 like 3 (pseudogene))
- TG (thyroglobulin)
- TKFC (triokinase and FMN cyclase)
- TMT1A (thiol methyltransferase 1A)
- TRAP1 (TNF receptor associated protein 1)
- UBQLN2 (ubiquilin 2)
- UTP14A (UTP14A small subunit processome component)
- ZNF586 (zinc finger protein 586)

Down-regulated or lower (102):
ACTL7A, ADAM3A, ADAR, ADAT1, AGRN, AIMP2, AJAP1, AKT1, ALDH6A1, ALG12, APRT, ARMH3, ASB1, ASCL1, ATF4, ATP2A3, ATP5PD, ATP6V1D, B3GALT1, B4GALT3, BABAM2, BCAP29, BCAR3, BCAT2, BEND5,
BMP1, BMP6, BTF3, C14orf93, C2CD2, CACNA1I, CALM3, CANT1, CARD10, CASKIN2, CCL18, CD47, CDC14A, CDC16, CDK2, CDKN2D, CDS1, CEP85, CHIC2, CHL1, CHN2, CHRNE, CIB2, CLN3, COBLL1,
COPB2, COX7B, CRB1, CRYBB1, CSGALNACT2, CYFIP2, DAAM2, DAG1, DAXX, DCK, DEGS1, DNAJC9, DNPH1, DRAP1, DRD1, DSP, EEF1D, ELAVL4, ELK4, EMX1, EPS8L2, ERG, FBXO38, FMO2, GFRA3,
GP2, GRM8, LSR, MISP, MYL9, PECR, PGM1, POP4, PRKACA, PROS1, PSME1, RAB27A, RALB, RPAP1, RRN3, SATB1, SHB, SHC1, SPP1, STAT5B, TGFBR2, TLE1, USP14, XBP1, ZNF821,
ZNF83, ZNF862
